Set: CPC006 HT29 6H-ag-014699 (pf-01367338)-10.0
Species: Homo sapiens
Database: Enrichr library LINCS L1000 Chem Pert
Set type: genes differentially expressed after treatment with a drug or compound
Resource: https://clue.io/

Up-regulated or higher (1):
- LMX1B (LIM homeobox transcription factor 1 beta)

Down-regulated or lower (13):
HSPH1 TFDP1 NTRK2 OXCT1 NPRL3 MELK CCL5 AP3S2 GATA3 ALOX5AP ADAP1 BTN3A1 BOP1
